interleukin-4_human_keratinocyte_GDS4601_ligand:178
Homo sapiens, Enrichr library Ligand Perturbations from GEO

Study: GDS4601
Set type: genes differentially expressed after treatment with a ligand
Resource: http://www.ncbi.nlm.nih.gov/geo/

Up-regulated or higher (303):
ABCC2, ACSF2, ADAM8, ADAT3, ADCY4, ADCY8, AHR, ALDH9A1, ALOX15B, ANKMY2, ANO1, ANOS1, AOPEP, APEX2, AQP11, AS3MT, ATP12A, ATP6V1C2, ATXN1, AZGP1, BBOX1, BLVRB, BMAL2, BMP4, BRINP1,
BTBD3, BZW2, C1QTNF1, C22orf31, CA2, CALHM5, CAPN14, CAT, CCDC3, CCDC68, CCL26, CCL5, CD200R1, CD44, CD59, CDC42EP1, CDH16, CDK7, CEP19, CEP72, CES2, CFAP45, CHCHD10, CHST7, CIART,
CIMAP3, CISH, CLCN1, CLIP2, COXFA4L3, CRYBG1, CTSC, CUTC, CYP1B1, CYP27B1, CYP2J2, CYP2S1, CYP4B1, DAPK2, DEFB4A, DENND2B, DENND4A, DENND4C, DIRC3, DLK2, DLL1, DNER, DOCK4, DPEP1, DPP10-AS1,
DPP4, DUOX1, DUOX2, DUOXA1, DUSP10, ECHDC3, ECM1, EDNRA, EFEMP1, EGLN3, EPHB3, EVA1A, EXOC3, FAM110B, FAM124B, FAM217B, FAM90A1, FAP, FAT2, FGL2, FJX1, FOLR3, FOXQ1, FXYD5, FZD10,
GABRA4, GALNT7, GAST, GCNT3, GGH, GGTLC3, GLDC, GPRIN2, GUCA2A, H2BC8, HAS3, HK1, HRH1, HS3ST1, HS3ST2, HSBP1L1, HSD3B1, ID3, IL13RA2, IL17F, INSYN1, ITPRIPL2, KANK4, KCNJ15, KCNQ1DN,
KCTD12, KCTD4, KIAA0040, KLK1, KLK7, KRT23, KRTAP2-3, LAMB1, LBH, LBX2-AS1, LCE3D, LEAP2, LINC00113, LINC00520, LINC00857, LINC00896, LINC01504, LLGL2, LOC100129550, LOC100130360, LOC100130938, LOC100131941, LOC100287704, LOC100288152, LOC100293561,
LOC100506858, LOC100507376, LOC154761, LOC646214, LOXL1, LOXL4, LRAT, LRRC8D, LRRN1, LURAP1L, LY6E-DT, LY6G6C, LYPD5, LYPD6, LYPD6B, MAB21L4, MAP1LC3B2, MAP3K14, MARCHF4, MGAM, MMP28, MT-CO1, MUC15, MYOF, MYRFL,
NABP1, NAGS, NANOS1, NCR3LG1, NEDD9, NELL2, NFE2, NFE2L1, NFKBIE, NID2, NIPA1, NNMT, NOD2, NR3C2, NTRK1, NUAK1, OLFM2, OLFML2A, ORAI1, OXTR, PADI3, PAK2, PALM2AKAP2, PAPSS2, PCDH7,
PCED1B, PCOTH, PDCD1LG2, PDK3, PDPN, PDZK1IP1, PGBD3, PGBD5, PHGDH, PHYHIP, PI3, PIGX, PKD2, PLAU, PLD5, PLEKHF1, PLIN4, PLK2, PLSCR4, PMP22, POLA1, PORCN, PP14571, PPIP5K2, PPP1R3C,
PRM1, PROCR, PRR9, PRSS53, PTPRU, PYDC1, QPRT, RAB31, RASGRP1, RETREG1, RNASE7, RPTN, RRAD, RUNX2, SCAMP4, SCMH1, SCN4B, SEMA5A, SERPINB3, SERPINB4, SFRP1, SH3KBP1, SLC16A14, SLC26A2, SLC2A10,
SLC46A3, SLC7A4, SLC9A3-OT1, SLCO2A1, SLCO3A1, SMAD5-AS1, SNORD123, SOAT1, SOCS1, SORL1, SPINK13, SPINK6, SPMIP5, SPRR2G, SPRR4, SRMS, SST, ST6GAL1, STAC, STARD5, STIM1, SYNPO, SYT17, TBC1D14, TBC1D9,
TEC, TENM2, TEX2, TGM3, THBD, THBS1, TIMP2, TLR2, TNC, TNFSF10, TNNT2, TPRG1, TPST1, TREM2, TREML2, TSKU, TSPAN8, TTYH2, UBALD2, VHRT, VKORC1, VSNL1, VWA5A, WBP1L, WFDC12,
WFDC21P, ZBED2, ZNF697

Down-regulated or lower (297):
GBP2, KLHDC7B, CYP4F3, KRT78, HSF2BP, CCN2, GPT2, LOC729680, ARG1, NET1, CHP2, CCDC186, RIPK2, PSORS1C1, ELOVL3, CXCL10, XAF1, GJA5, TIMP3, TMCC3, TRIB3, PYGB, PRSS23, TSPAN5, S100A9,
TMEM170B, MYLK, JMJD7-PLA2G4B, KCNJ5-AS1, IFIT3, TCN1, SGPP1, SLFN5, MFSD6, GBE1, SLC7A11, DDX60, LOC101927164, AGR2, SCG5, RGCC, SYBU, ARL9, MOCOS, RHCG, MAP3K7CL, TXNIP, COL4A1, NDRG1, UPP1,
IFI44L, DDX60L, GPAT3, PLAAT4, EPS8, COL4A2, MANSC1, HS3ST6, SH3RF1, ADRB2, ST6GALNAC1, ZFR, LOC100132057, MT1E, MT1F, MCUB, FLRT3, SOX6, PLAGL1, NIBAN1, COXFA4L2, ANK3, NRIP1, NIPSNAP3A, GAREM1,
TMEM254-AS1, B3GLCT, DKK1, PTGER4, ARSI, SYNC, NFE2L2, C6orf132, NUAK2, ZBTB8A, AKR1C3, USP18, IFIT5, GSPT2, IFRD1, SERPINE1, ISG20, GBP1, CLDN17, LRATD1, IL1B, APPL1, SLC39A10, SLC16A10, CDCA7L,
MMP1, ACKR4, NEFL, EGR3, GPRC5A, ENDOU, AKR1B10, DNAJB2, S100A4, SMG1P3, MIR210HG, KLHL13, MISP, KRT27, VIM, EPRS1, SLC37A2, RNF217, APOBEC3B, CEBPA, IL13RA1, BICD2, VLDLR, ZNF662, SLC6A14,
MYCL, MSLN, OSBPL6, LOC100505880, TRIM22, FILIP1L, DHRS9, CALML5, IL33, ZNF770, LARP6, TGFBI, S100A8, USP10, WEE1, EP300-AS1, ATRIP, ARRDC4, GPD1L, LOC100506718, PLEKHG1, STAT1, COL4A6, EGFL6, SLC7A5,
ZNF431, CNN3, AKR1C2, NWD2, RBP1, UGCG, TMEM64, SACK1C, NT5E, BPGM, EPCAM, MT1X, CD36, GPX8, FOS, PHACTR2, IGFBP2, S100A12, ZSCAN31, CTH, PKIB, CLCA4, LOC100505584, LAMC2, SOX9,
IRF7, PNLIPRP3, GSTA4, DSC2, GHR, FZD7, MARCKSL1, LOC100133660, ASNS, ATAD2B, KLF7, LY6D, LRRC8E, CYP2C18, DSG2, DCBLD1, ATP2B1, ADAMTS1, LOC100130476, SAMD9, SCHIP1, ALDH3A2, MMP10, SUPT16H, LNCAROD,
IFNK, KBTBD6, ARL5A, EPSTI1, CLDN7, ISG15, SLC40A1, GCHFR, ALDH1A1, DAPL1, SAMD9L, RASSF9, KIF21A, RSAD2, SOCS2, PSPH, LINC00592, NEFM, SLC1A4, SULT1E1, GK2, MX2, KRT15, FAM43A, CLEC2B,
DEPDC7, CPVL, MBNL1-AS1, LMO4, IFIT2, ODC1, IFIT1, SLC46A2, STC2, DBN1, ENTPD3, ITPRIP, DPYSL2, LPXN, BAGE4, PSRC1, SPON2, MT1H, CCNA1, SSTR4, H19, ARRDC3, PIM1, H1-3, THBS2,
CASP14, OASL, PTPRZ1, IGFBP3, PAX8-AS1, LOC100509683, ID1, UNC5B, BAG1, MT1HL1, SDR9C7, OAS2, OVOL2, CMPK2, ADH7, PSD3, MT2A, CEACAM6, CHAC1, SCAMP1, TPBG, TSLP, LOC286149, NHS, EHBP1,
PTGS2, IL1RN, NMU, AHNAK2, CA9, TFCP2L1, SMAD3, CCNYL1, CYFIP2, PLAC8, UST, STK39, PSAT1, CYP39A1, DDIT4, MX1, ABCD3, CTSB, BCLAF3, KRTAP19-1, PCK2, COL12A1
